Organism: Homo sapiens
Source: CM4AI KOLF21J CRISPRi Gene Perturbation Atlas, Harmonizome

Up-regulated genes (240):
PIM1 SERPINB1 ADM5 MCM4 CSAG3 LIPT2 OTOP1 GALNT15 ZNF552 UBXN10 LST1 TTL C10orf67 PTK6 C8orf48 IRGM H3C14 CFB RPS17 MFSD12 AP1S2 HUS1B CTTN RPLP1 CIITA
EDN3 AVP MYL4 LMBRD1 ACP6 EZR CDC20B PDE4B LY6G6D CBX8 LORICRIN COX7C MIP PEAR1 CYP7A1 BRDT POTEF P2RY6 GPRC5D STMN4 CIMIP4 PNMA6E C9orf57 ADAM21 OR52P1
TUBB8B GGTA1 GRM6 RGCC IGLL1 APOD DYTN GCKR MUC13 NDST4 ADIG BTBD19 EGR2 CCL25 JAK1 CSAG2 PYCR3 NAT16 CHAD BFSP2 CA14 ALDH3B1 SPI1 CIMIP5 PECAM1
PRR4 WNT3A PTBP2 MSL1 PDZD9 DBH MYOM3 UNC45B NWD2 SERPINA10 LOC107986837 NPIPA8 YIPF7 PRSS33 FAM240A CEP128 AKNAD1 SYNE3 HCRTR1 PTP4A1 UMOD AOC1 MAPK8IP2 MOGAT2 GLOD5
PCDHGA9 AKR1B15 CPLANE2 LEP LIN28B TAL2 SPHKAP PBLD POF1B ZNF556 GALM LY6K RPL41 CYP1A2 EDAR OPRL1 MAGEA10 SCARA5 CDH17 PCDHGC5 AMH HRH4 HTD2 KLK3 SIGLEC11
FAM177B PGC CCN3 NIBAN3 MSX1 MSH5 OR14K1 NPAP1 NPFFR1 ABCC11 SLC9A3 AK4 CLEC19A HCRTR2 ALDH8A1 PRPF4 EMG1 LRRC75A FPR2 CD209 SPDEF KCNA2 ABHD4 DCST1 TSGA13
SYCP2 MYO16 OR52K1 EXOC6B POU4F1 HSPB6 FCHSD1 OXGR1 IL9R ELOA2 AP4M1 CCDC9 SLC35G5 RBFOX3 HPR CYP2C19 PITPNB FNDC11 ASCC2 MOV10L1 GATA3 GJC2 SMS BPIFB4 CRYGS
ASB5 PRRT1B PLA1A CCDC170 SCAF8 SLC38A8 A3GALT2 LIAS IRF5 SLC26A4 ADCY7 GAS2L3 CPA4 IGFBP7 COL11A2 SLC6A4 ALX1 ITGAL CTXND1 RRAD SMG1 TIMM17A SPATA24 C11orf16 F5
TREML2 ADGRA1 MPL DAO FIGNL1 SNX31 CDCA7L HHEX ITPR2 PRELP SERPINA11 C2CD4B PRDM12 MAB21L4 OCSTAMP STMP1 GPR135 GMCL2 ENPP7 MSH2 MUC5B TRIM29 SSTR1 RNPC3 CCR4
TSHZ1 FOXG1 BRINP3 TMEM45B MEIKIN PRICKLE4 CFAP126 PRSS57 GJA5 RASA4 SLC7A9 PDE7B FMO2 SLC22A9 POMT2

Silenced gene: CBX1
